A549 SORAFENIB TOSYLATE 10UM 24H
Homo sapiens, Enrichr library Sciplex Drug Perturbation Signatures 2025

Set type: genes differentially expressed after treatment with a drug or compound
Resource: https://jaspar.elixir.no/

Up-regulated or higher (497):
AAK1, AARS1, ABCC3, ABHD12, ABLIM1, ACTN1, ACTN4, ACYP2, ADCY9, ADGRG1, ADGRG6, ADRM1, AFDN, AGPS, AGR2, AHI1, AHNAK, AHNAK2, AKAP12, AKR1B1, AKT3, ALCAM, ALDH1A1, ALDH2, ALDH3B1,
ALPK1, ANK3, ANKRD11, ANKRD28, ANXA1, AP1S3, APRT, ARFGEF3, ARHGAP21, ARHGEF2, ARIH2, ASAP2, ASPH, ATIC, ATP11A, ATP6V0A1, AUTS2, AXL, BABAM2, BAIAP2L1, BCAS3, BEX3, BLVRB, BMERB1, BPTF,
BSG, BTBD9, BUD23, CANX, CAPN2, CAPNS1, CARS1, CCDC14, CCDC92, CCNB1IP1, CCNI, CCT7, CD109, CD151, CDC42BPB, CDC73, CDK19, CEP290, CHMP2A, CKAP4, CLINT1, CLIP1, CLIP2, CLU, CMBL,
COG1, COG5, COL18A1, COL4A3, COPA, COPB1, CORO1B, CORO2A, COTL1, COX4I1, COX5B, COX6A1, COX8A, CPNE1, CSGALNACT1, CSRP1, CST3, CTIF, CTNNA1, CTNND1, CYBA, DCAF10, DCAKD, DCBLD2, DDB1,
DDIT4, DGUOK, DIP2C, DIS3, DMGDH, DNAJC3, DOCK4, DRAM1, DSG2, DTD1, DYNC1H1, DYNC2H1, DYNLRB1, ECH1, EDF1, EEF1A2, EEF2, EFR3A, EHD2, EIF1, EIF2S3, EIF3H, EIF3I, EIF4EBP1, EIF4G1,
EIF4G3, EML2, EPAS1, EPHX2, EPRS1, ETFB, ETV4, EXT1, FAM120A, FAU, FBL, FBXO16, FKBP10, FKBP1A, FLII, FLNA, FLNB, FOCAD, FOXO3, FTH1, FXYD5, GALNT10, GALNT15, GAPDH, GART,
GATAD1, GFPT1, GFPT2, GLG1, GOLGA2, GOLGA4, GOLGB1, GOLPH3L, GPR107, GRB10, GRK5, GSTK1, GSTP1, H3-3B, H4C3, HDAC8, HDLBP, HECTD4, HECW1, HERC4, HIBADH, HIF1A, HIVEP3, HKDC1, HM13,
HNRNPC, HSP90B1, HSPA5, HSPA9, HSPB1, HSPG2, HUWE1, IARS1, IBTK, ID3, IDH1, IGSF11, IL15, IL18, IMMP2L, ITFG1, ITGA2, ITGA3, ITGAV, ITGB4, ITM2C, JAK1, KIAA0232, KMT2C, KPNA3,
KRT10, KRT18, KRT7, KRT81, KYAT1, LAMA5, LAMC1, LARS1, LASP1, LDHB, LGALS1, LOC112694756, LONP1, LPGAT1, LRRFIP1, LRSAM1, LTBP1, LTBR, LUZP1, LYST, MACF1, MAML3, MAP1B, MAP4, MARK3,
MBD5, MBNL2, MCEE, MDH2, MDM2, MEGF8, MELTF, METTL15, MIA3, MIPOL1, MKLN1, MON2, MORC4, MRPL13, MRPL19, MRPL30, MRPS18B, MSI2, MTHFD1L, MUC5AC, MUC5B, MYEOV, MYOF, MZT2B, N4BP2L2,
NARS1, NAV2, NBAS, NCOA7, NDUFS1, NDUFS4, NDUFS6, NEBL, NEDD9, NFIA, NFKB2, NHS, NINJ1, NIPSNAP2, NPAS2, NT5C2, NUCB2, NUPR1, OGA, OGT, ORAI2, OSBPL1A, OSMR, P4HB, PABPC1,
PABPC1L, PACS1, PAPPA, PAQR5, PBX1, PCBP2, PCED1B, PCK2, PCNX1, PDSS2, PDXK, PFN1, PHB1, PIKFYVE, PITPNM1, PLCE1, PLEC, PLEKHB2, POLR1D, POTEF, PPIB, PPP1R12A, PPP2R5C, PPP4R3A, PRCP,
PRDX5, PREPL, PRG2, PRKCA, PRKCSH, PRKN, PRNP, PSAT1, PSD3, PTMS, PTPN4, PTPRF, PTPRJ, PUF60, PUM2, PYGB, RAB1A, RAB3GAP1, RACK1, RAD51B, RAI14, RARRES1, RBCK1, RBMS1, RHBDD1,
RIC8B, RILPL1, RIN2, RNASE1, RNF145, RNF181, RNF24, RORA, RPL11, RPL12, RPL13A, RPL14, RPL15, RPL18, RPL19, RPL26, RPL27A, RPL28, RPL3, RPL30, RPL32, RPL34, RPL35, RPL36, RPL37,
RPL37A, RPL38, RPL7, RPL7A, RPL8, RPLP0, RPLP1, RPLP2, RPN2, RPRD1A, RPS11, RPS14, RPS15, RPS16, RPS17, RPS18, RPS19, RPS2, RPS21, RPS23, RPS24, RPS27A, RPS29, RPS3, RPS5,
RPS6, RPS7, RPS8, RPS9, RPSA, RRBP1, RUFY2, S100A10, S100A11, S100A4, S100A6, SAMD4A, SARS2, SCFD1, SCN9A, SEC13, SEC24D, SEC31A, SEC63, SEPTIN10, SEPTIN6, SERP1, SET, SH3KBP1, SHANK2,
SHARPIN, SIL1, SLA2, SLC16A4, SLC1A4, SLC1A5, SLC25A3, SLC25A37, SLC35D2, SLC35F3, SLC39A11, SLC3A2, SLC9A7, SLFN5, SLIT3, SMAD2, SMOC1, SMYD3, SND1, SNX17, SNX6, SPIRE1, SPTBN1, SRP54, SSH2,
SSR1, SSR3, SSR4, ST3GAL2, STK39, STX16, SYNJ2, SYT1, TAF15, TANC2, TASOR2, TBL1X, TCEA1, TES, TGM2, THOC2, TIMM50, TIMP1, TJP1, TM7SF3, TMED2, TMED3, TMEM156, TMEM165, TMEM205,
TMEM65, TMEM87B, TMSB10, TMX4, TNKS2, TRIB3, TRIM5, TRIOBP, TRPC4AP, TSR1, TUBA4A, TUFM, TXNDC15, UACA, UBB, UBC, UBE2H, UBE2K, UBL4A, UBR4, UBXN2A, UCHL1, UNC45A, UQCRC1, URB1,
USP40, USP47, USP53, VARS1, VIM, VPS72, VWA8, WAC, WAPL, WASHC4, WSB1, XIAP, XPC, XPO4, YBX3, YIF1B, YWHAE, ZC3H13, ZFAND3, ZFP36L1, ZFR, ZNF638

Down-regulated or lower (500):
ABCC1, ABCC2, ABCC4, ACACA, ACER3, ACIN1, ACLY, ACSL3, ACTG1, ADNP, AFG2A, AKAP13, AKAP9, AKR1B10, AKR1C1, AKR1C2, ALDH3A1, ANLN, ANXA2, ANXA4, AOPEP, APP, ARHGAP18, ARHGAP26, ARHGAP35,
ARID1B, ARID2, ARID4B, ASAP1, ASH1L, ASXL2, ATAD2, ATAD5, ATE1, ATP1B1, ATP2A2, ATP6V1A, ATRN, ATRX, ATXN10, ATXN3, B4GALT1, BASP1, BCAP31, BICC1, BICDL1, BIRC6, BMPR1A, BMPR1B, BMPR2,
BRCA2, BRI3BP, BRIP1, CA12, CACNA2D1, CALD1, CALR, CAMK2D, CAV1, CAVIN1, CBFA2T2, CCAR1, CCDC57, CCND1, CCND3, CD44, CDK12, CDK6, CDKAL1, CDYL, CEMIP2, CENPF, CENPP, CEP112, CEP55,
CERS6, CHCHD3, CHD4, CHD8, CHML, CLDN2, CLNS1A, CLPTM1, CLTC, CMIP, CMTM4, CNNM1, CNTLN, CNTN1, CNTNAP3B, COMMD1, COP1, CP, CPLX2, CRIM1, CRK, CSTPP1, CTDSPL, CUEDC1, CUL3,
CUL5, CUX1, CYB5B, CYP24A1, DAPK1, DARS1, DCAF6, DDX46, DHDDS, DHX8, DHX9, DIAPH1, DIPK1A, DIS3L2, DNAJC5, DNM1, DOCK1, DPY19L1, DSTN, DUSP16, EDN1, EEA1, EEF1D, EGLN1, EHBP1,
ELF2, ELMO1, EML4, ENO1, EPC2, EPHX1, ERRFI1, ETV6, EVA1C, EZR, FADS2, FAF1, FAM107B, FAM168A, FAM222B, FANCA, FARP2, FBXL20, FGA, FGB, FGD6, FGG, FILIP1, FOSL1, FOXK1,
FOXM1, FUT8, GATAD2B, GCC2, GCLC, GCLM, GCNT3, GEN1, GGNBP2, GJD3, GLYR1, GMDS, GMPS, GNA13, GNPDA1, GON4L, GPATCH8, GPCPD1, GPRC5A, GPX2, GRAMD1A, GRAMD1B, GSPT1, GSR, GULP1,
H2AZ2, HACD2, HELLS, HIP1, HMGCS1, HNRNPA1, HNRNPA2B1, HNRNPF, HNRNPL, HP1BP3, HSP90AA1, IFT81, IGF1R, IGF2BP3, IGFBP3, IGFBP4, IKBIP, IMMT, INVS, IQCB1, IQGAP2, IRS2, ITGB1, ITGB5, JMJD1C,
JUP, KANK1, KANSL1, KAT6B, KDM2A, KDM3B, KDM5A, KHDC4, KHSRP, KIF11, KIF18B, KIF3C, KIFC3, KPNA2, KPNB1, KRIT1, KRT8, KYNU, LAMP2, LARGE1, LARP4B, LCLAT1, LDHA, LDLR, LGR4,
LITAF, LMBR1, LMCD1, LONP2, LPP, LRBA, LRIF1, LRP10, LRP6, LRP8, LRPAP1, LSM14A, LUC7L3, MAGI3, MAP3K2, MAP7, MAST2, MATN2, MAVS, MCM4, MCU, MED13, MED13L, MEGF9, MELK,
MFF, MGST1, MISP, MKI67, MLEC, MLPH, MPG, MPRIP, MRTFA, MSRA, MTA3, MTCL1, MTCL2, MTUS1, MUSK, MVP, MYADM, MYO10, MYO1E, MYO9A, NAP1L1, NCOA1, NCOA3, NEDD4L, NFAT5,
NFATC3, NFX1, NOP56, NR3C1, NRG1, NRIP1, NTRK3, NUCKS1, NUP62, OLA1, OSGIN2, PAFAH1B1, PAK4, PAPOLA, PARD3, PARD3B, PARN, PBRM1, PCDH9, PCDHB16, PCLAF, PCSK5, PDE10A, PDE3A, PDE4B,
PDE4D, PDE7B, PDLIM5, PDS5A, PDSS1, PDZD8, PGRMC1, PHACTR2, PHF14, PIAS1, PICALM, PKM, PLCH1, PLD5, PLEKHA6, PLPP1, PLSCR4, PMEPA1, POC1B, POLK, POLR1A, PON2, POU2F1, PPM1G, PPP1R13B,
PRC1, PRDX1, PRICKLE2, PRKAG1, PRKCE, PRKDC, PROC, PRPF8, PRRC2B, PRTG, PSMD1, PSMD12, PSME4, PTBP1, PTGR1, PTK2, PTPN12, PTPRK, PTPRM, PTPRS, QRICH1, RAB10, RAB33B, RABEP1, RANBP17,
RAPGEF1, RASAL2, RBFOX3, RBL1, RBM25, RBM47, RBM6, RBPMS, RC3H1, RC3H2, RCOR1, RESF1, REV1, RFX2, RHEB, RHOBTB1, RHPN2, RNF111, RNF216, RNF43, ROCK2, RPRD2, RSL1D1, RTN3, RTN4,
SAMD8, SBNO1, SCD, SESTD1, SFPQ, SGMS1, SIK2, SIN3A, SINHCAF, SIPA1L3, SLC12A2, SLC20A2, SLC22A3, SLC25A2, SLC2A13, SLC2A3, SLC35A5, SLC35B4, SLC41A2, SLC4A7, SLC6A6, SLC7A5, SMAD3, SMARCC1, SMC4,
SMG1, SMG6, SMURF1, SOCS6, SPAG9, SPIDR, SPPL2A, SQSTM1, SREBF1, SREBF2, SRPK2, ST6GAL2, STK24, STRN3, SUCLG2, SUMF1, SUPT6H, SUZ12, TACC1, TACC2, TADA2A, TAGLN2, TALDO1, TAOK1, TAOK3,
TBC1D22A, TBC1D5, TBC1D8, TBK1, TBL1XR1, TCF12, TCF20, TECPR2, TENT2, TFCP2, TFPI2, TGFBR2, TGIF1, TGOLN2, THRB, THSD4, THSD7A, TM4SF1, TMBIM6, TMCC1, TMED10, TMEM120B, TMOD3, TNFRSF1A, TNPO3,
TNRC18, TNS3, TOP2A, TOPBP1, TPD52, TPR, TRIM28, TRPM7, TSC22D1, TTC28, TTLL10, TUBB, TUBD1, TXNRD1, UBAP2, UBE2D2, UBE2G1, UBE3C, UBR5, UGDH, UNK, UPF3B, VDAC2, VEZT, VGLL4,
VKORC1L1, VMP1, VTI1A, WDR33, WDR59, WWOX, WWP1, WWTR1, XPO1, YWHAQ, YWHAZ, ZBTB20, ZC3HAV1, ZDHHC17, ZFHX3, ZFX, ZMYM1, ZMYM2, ZMYM4, ZNF292, ZNF43, ZNF618, ZNF644, ZNRF3, ZSWIM6
